Set: Up-regulated Genes In Cortex Of 2 Mon HD Q175 Mice Vs Q20 PMID26900923
Species: Homo sapiens
Database: Enrichr library HDSigDB Human 2021
Study: PMID:26900923
Set type: gene signatures collected for Huntington's disease research
Resource: https://www.hdinhd.org/

Genes (36):
ALB, AMBP, APOB, CES2, CES3, CYP1A1, CYP1A2, CYP2A13, CYP2A6, CYP2A7, CYP2C18, CYP2C19, CYP2C9, CYP3A43, CYP3A5, F2, FGA, FGG, GC, GRK4, HPD, HRG, ORM1, ORM2, PCK1,
SERPINA1, SULT2A1, TAT, UGT2B10, UGT2B11, UGT2B15, UGT2B17, UGT2B28, UGT2B4, UGT2B7, ZNF365
